CPD002 PC3 24H-thiostrepton-10.0
Homo sapiens, Enrichr library LINCS L1000 Chem Pert

Set type: genes differentially expressed after treatment with a drug or compound
Resource: https://clue.io/

Up-regulated or higher (194):
IQCH, RITA1, AQP1, HIGD2A, AP3S2, ANP32A, SMC1A, REX1BD, CFH, BAP1, COL1A1, CALM3, LOXL3, CNTN1, EP300, UBE2C, NPAS2, STIMATE, AK2, SPR, ACAN, PPIB, ELAC2, COL6A1, POLD4,
ARHGEF6, ZFAND5, SLC35A1, KIF5C, FOSL2, LAMA1, INSRR, IGFBP1, ADCYAP1, PRCP, PTPRF, ERGIC3, BCAN, VWA7, ARHGEF3, ANXA11, PHGDH, CATSPERG, MAP3K7, HSPG2, ACAP1, HCG4B, CACNA1B, GPR107, BSPRY,
POU5F1P4, MELK, DYNC1LI1, HNRNPAB, GPC4, ATOSB, CBX3, CCDC59, AGO2, CCND3, ATP6V0A2, BCKDK, SPACA9, CACNA1D, RHOV, BBX, PNOC, FHL2, DDX28, CAV1, CDV3, CD59, APOE, ATP5F1D, HCFC2,
HLA-E, LOC220594, C5, IGSF9B, ITGB3BP, PPP3CA, CCND1, ZBTB35, ARHGAP28, AP1S1, HK1, ABCA3, H2AC11, EIF4B, AP2S1, HERC6, AP1S2, OR10H2, NUSAP1, TAF6, TAF4, HAUS5, GLRX3, IRS4, CPA2,
GCFC2, CMAS, DSG2, ZNF586, C6orf62, RNF19A, TMEM97, DNMT3L, CASP1, CLP1, CCDC25, GAPDH, ARG2, HFE, GEMIN4, SHTN1, HSP90B1, GPAA1, DICER1, UBQLN2, IGFBP2, FBXO24, REG1CP, ATP2B2, RABL6,
ETV2, DENND5B, C11orf71, EHD2, HNF4G, ASB4, CSTF2, PWP1, DTNA, HOMER2, CGREF1, EPOR, PKP3, LAP3, CYP46A1, AFP, HIVEP1, WASHC3, ST3GAL6, ASPH, CCL25, RAD50, PTK2B, CTBP1, CACNG5,
HADHA, CAPN10, CPT1A, RER1, CD81, EGFR, FCGR2A, ANKRA2, AKR1C2, DRD1, NREP, AAK1, C2orf42, DNTTIP2, ATG13, HIGD1B, COPS8, ANKRD12, CRKL, TNFAIP8, APPBP2, AKAP8L, LOXL1, CDKN1C, PTGES,
MAP4K5, HNRNPDL, BTD, DERA, ABRAXAS2, MPIG6B, ANXA4, EDEM3, ATP6V1E1, EXOSC7, COX7C, PPP1R9A, PTPN13, LIMCH1, CLN3, HDGFL3, AKR1B1, CA12, BEX4

Down-regulated or lower (184):
ABCA6, ACSBG1, ACTB, ACTR5, ADAM5, ADAR, ADCY9, ADK, AFF1, AGXT, AKT1, AKT3, ALG12, ALOX5AP, AMD1, AMH, ANXA2P3, AP4E1, APOBEC1, ARHGAP25, ARHGDIB, ART3, ASB1, ASMT, ATF1,
ATF4, ATN1, ATP2A3, ATP5MJ, ATP8A1, ATRX, AURKA, BABAM2, BAD, BAIAP2, BBIP1, BBS10, BBS4, BCKDHB, BCLAF1, BHLHE40, BLMH, BTG2, BTN3A1, C19orf53, C2, C2CD2, CADM4, CALD1, CALM1,
CALM3, CASP10, CCDC30, CCNB2, CD164, CD47, CD55, CD80, CD84, CDC14B, CDC16, CDKL5, CDKN1A, CDKN2D, CEACAM3, CEBPD, CERS2, CES3, CHIC2, CHL1, CLDN18, CLIC4, CLN8, CNOT7, COL5A1,
COPZ1, CRK, CROCCP3, CSF2RA, CSTF1, CTAG2, CTRB2, CTSE, CTTN, DAXX, DCAF6, DDX3X, DEGS1, DIPK2B, DLEC1, DLX5, DMPK, DNAJC22, DSP, DTX2, DUSP3, EFNA4, EIF1, EIF2B3, ELF4,
ELK4, EPHB2, EPOR, EPS8L2, ERAL1, ERBB2, EYA2, FBXO11, FCER2, FDFT1, FER, FERMT2, FGF18, FHL1, FKBP1A, FLJ11292, FOXG1, FXYD6, GABRP, GART, GAS2L1, GFI1B, GNL2, GPATCH3, GPR161,
GPRASP3, GRK3, GZMK, H2AC8, H2AZ2, H2BC8, HCN2, HESX1, HLA-DMA, HLA-DOA, HLA-DRA, HNRNPH3, HTR5A, ID4, IFNW1, IHH, IKBKB, IL21R, ITSN2, KARS1, KAZN, KCNK15, KCNK5, KYAT3, LAGE3,
LAMP5, LINC00574, LINC01565, LSR, MFSD1, MIR9-1HG, MISP, MYL9, NAV2, NPR1, NRAS, NUDT21, NUP133, OXCT1, PCM1, PCMT1, PIK3R3, POLR2K, POP4, PPFIBP2, PPIA, PSME2, PSMG1, PTK2, PTPN21,
RAC2, RUVBL1, SLC5A6, STAT5B, TJP1, TRAPPC6A, TRIM2, ZXDB, ZXDC
